Organism: Homo sapiens
Source: Harmonizome dataset Tahoe Therapeutics Tahoe 100M Perturbation Atlas
Set type: drug perturbation
Association: gene-drug perturbation associations by differential expression of gene following drug perturbation
Measurement: gene expression by RNA-seq

Increased expression (100):
- PM20D1 (peptidase M20 domain containing 1)
- PDE4D (phosphodiesterase 4D)
- CCL5 (C-C motif chemokine ligand 5)
- SCD (stearoyl-CoA desaturase)
- WWOX (WW domain containing oxidoreductase)
- NTN4 (netrin 4)
- RPS27A (ribosomal protein S27a)
- GBE1 (1,4-alpha-glucan branching enzyme 1)
- RPS12 (ribosomal protein S12)
- IGFBP3 (insulin like growth factor binding protein 3)
- GRAMD1B (GRAM domain containing 1B)
- HSP90AB1 (heat shock protein 90 alpha family class B member 1)
- SMOC1 (SPARC related modular calcium binding 1)
- TOP2A (DNA topoisomerase II alpha)
- SYNE2 (spectrin repeat containing nuclear envelope protein 2)
- RPS8 (ribosomal protein S8)
- FGB (fibrinogen beta chain)
- KYNU (kynureninase)
- HIVEP2 (HIVEP zinc finger 2)
- UBC (ubiquitin C)
- IGF1R (insulin like growth factor 1 receptor)
- ATXN1 (ataxin 1)
- BASP1 (brain abundant membrane attached signal protein 1)
- ZSWIM6 (zinc finger SWIM-type containing 6)
- ASPH (aspartate beta-hydroxylase)
- EFNA1 (ephrin A1)
- AHNAK (AHNAK nucleoprotein)
- RPS3 (ribosomal protein S3)
- RPL37A (ribosomal protein L37a)
- CFLAR (CASP8 and FADD like apoptosis regulator)
- KIAA0319 (KIAA0319)
- RPS17 (ribosomal protein S17)
- HLA-B (major histocompatibility complex, class I, B)
- RPL23 (ribosomal protein L23)
- RNF213 (ring finger protein 213)
- FGG (fibrinogen gamma chain)
- NNMT (nicotinamide N-methyltransferase)
- HSPA8 (heat shock protein family A (Hsp70) member 8)
- RPL31 (ribosomal protein L31)
- GALNT2 (polypeptide N-acetylgalactosaminyltransferase 2)
- ENO1 (enolase 1)
- STAT3 (signal transducer and activator of transcription 3)
- ZBTB20 (zinc finger and BTB domain containing 20)
- FGA (fibrinogen alpha chain)
- NFE2L2 (NFE2 like bZIP transcription factor 2)
- HMOX1 (heme oxygenase 1)
- PDE10A (phosphodiesterase 10A)
- RPS29 (ribosomal protein S29)
- EXOC6B (exocyst complex component 6B)
- HSPB1 (heat shock protein family B (small) member 1)
- AHR (aryl hydrocarbon receptor)
- DST (dystonin)
- OSMR (oncostatin M receptor)
- PHLDB2 (pleckstrin homology like domain family B member 2)
- EEF2 (eukaryotic translation elongation factor 2)
- B2M (beta-2-microglobulin)
- ALCAM (activated leukocyte cell adhesion molecule)
- BPTF (bromodomain PHD finger transcription factor)
- NR4A2 (nuclear receptor subfamily 4 group A member 2)
- MYH9 (myosin heavy chain 9)
- MBD5 (methyl-CpG binding domain protein 5)
- DSCAM (DS cell adhesion molecule)
- ABTB2 (ankyrin repeat and BTB domain containing 2)
- FHIT (fragile histidine triad diadenosine triphosphatase)
- ZFHX3 (zinc finger homeobox 3)
- PRKN (parkin RBR E3 ubiquitin protein ligase)
- SFTPA2 (surfactant protein A2)
- RAD51B (RAD51 paralog B)
- HNRNPH1 (heterogeneous nuclear ribonucleoprotein H1)
- CYP24A1 (cytochrome P450 family 24 subfamily A member 1)
- EHBP1 (EH domain binding protein 1)
- PRRC2C (proline rich coiled-coil 2C)
- EDIL3 (EGF like and discoidin domains 3)
- DNAJC5 (DnaJ heat shock protein family (Hsp40) member C5)
- PRELID2 (PRELI domain containing 2)
- GOLGB1 (golgin B1)
- ARL6IP1 (ARL6 interacting reticulophagy regulator 1)
- RBMS3 (RNA binding motif single stranded interacting protein 3)
- KIAA1217 (KIAA1217)
- INTS6 (integrator complex subunit 6)
- SAMD4A (sterile alpha motif domain containing 4A)
- IMMP2L (inner mitochondrial membrane peptidase subunit 2)
- SPIDR (scaffold protein involved in DNA repair)
- AHNAK2 (AHNAK nucleoprotein 2)
- SRP14 (signal recognition particle 14)
- RPS4X (ribosomal protein S4 X-linked)
- MKI67 (marker of proliferation Ki-67)
- YWHAG (tyrosine 3-monooxygenase/tryptophan 5-monooxygenase activation protein gamma)
- CALR (calreticulin)
- KANSL1L (KAT8 regulatory NSL complex subunit 1 like)
- NFE2L1 (NFE2 like bZIP transcription factor 1)
- MYOF (myoferlin)
- VPS13B (vacuolar protein sorting 13 homolog B)
- SQSTM1 (sequestosome 1)
- MYO9A (myosin IXA)
- ARL15 (ARF like GTPase 15)
- NR4A3 (nuclear receptor subfamily 4 group A member 3)
- CDC42BPA (CDC42 binding protein kinase alpha)
- LGALS12 (galectin 12)
- SET (SET nuclear proto-oncogene)

Decreased expression (100):
- MT2A (metallothionein 2A)
- HSP90AA1 (heat shock protein 90 alpha family class A member 1)
- ERO1A (endoplasmic reticulum oxidoreductase 1 alpha)
- ROBO2 (roundabout guidance receptor 2)
- TMSB10 (thymosin beta 10)
- HSPA5 (heat shock protein family A (Hsp70) member 5)
- IGF2 (insulin like growth factor 2)
- FTH1 (ferritin heavy chain 1)
- DOCK4 (dedicator of cytokinesis 4)
- TFPI2 (tissue factor pathway inhibitor 2)
- GAPDH (glyceraldehyde-3-phosphate dehydrogenase)
- POTEF (POTE ankyrin domain family member F)
- ACTG1 (actin gamma 1)
- THSD4 (thrombospondin type 1 domain containing 4)
- FTL (ferritin light chain)
- RBM25 (RNA binding motif protein 25)
- RBM39 (RNA binding motif protein 39)
- HSP90B1 (heat shock protein 90 beta family member 1)
- PFN1 (profilin 1)
- PTK2 (protein tyrosine kinase 2)
- FMNL2 (formin like 2)
- USP3 (ubiquitin specific peptidase 3)
- S100A6 (S100 calcium binding protein A6)
- SRGAP1 (SLIT-ROBO Rho GTPase activating protein 1)
- ZNF207 (zinc finger protein 207)
- ZFAND3 (zinc finger AN1-type containing 3)
- HMGA1 (high mobility group AT-hook 1)
- IER3 (immediate early response 3)
- GPRC5A (G protein-coupled receptor class C group 5 member A)
- PARD3 (par-3 family cell polarity regulator)
- SLC38A1 (solute carrier family 38 member 1)
- AP2B1 (adaptor related protein complex 2 subunit beta 1)
- CXCL8 (C-X-C motif chemokine ligand 8)
- RICTOR (RPTOR independent companion of MTOR complex 2)
- WDR43 (WD repeat domain 43)
- P4HB (prolyl 4-hydroxylase subunit beta)
- PYGL (glycogen phosphorylase L)
- TPD52 (tumor protein D52)
- NOP58 (NOP58 ribonucleoprotein)
- RPS4Y1 (ribosomal protein S4 Y-linked 1)
- TRA2A (transformer 2 alpha homolog)
- MKLN1 (muskelin 1)
- PABPC1 (poly(A) binding protein cytoplasmic 1)
- SLC2A3 (solute carrier family 2 member 3)
- SMURF2 (SMAD specific E3 ubiquitin protein ligase 2)
- UBASH3B (ubiquitin associated and SH3 domain containing B)
- ERBIN (erbb2 interacting protein)
- PPP2R2A (protein phosphatase 2 regulatory subunit Balpha)
- DENND4A (DENN domain containing 4A)
- RBPJ (recombination signal binding protein for immunoglobulin kappa J region)
- TFG (trafficking from ER to golgi regulator)
- KMT2E (lysine methyltransferase 2E (inactive))
- MARCHF6 (membrane associated ring-CH-type finger 6)
- RTN4 (reticulon 4)
- FNBP1L (formin binding protein 1 like)
- ZNF292 (zinc finger protein 292)
- PAWR (pro-apoptotic WT1 regulator)
- UGCG (UDP-glucose ceramide glucosyltransferase)
- RPS21 (ribosomal protein S21)
- EGR1 (early growth response 1)
- RPL35A (ribosomal protein L35a)
- MAP4K5 (mitogen-activated protein kinase kinase kinase kinase 5)
- NAV3 (neuron navigator 3)
- KDM5B (lysine demethylase 5B)
- RPLP1 (ribosomal protein lateral stalk subunit P1)
- RAB7A (RAB7A, member RAS oncogene family)
- KHDC4 (KH domain containing 4, pre-mRNA splicing factor)
- CITED2 (Cbp/p300 interacting transactivator with ED-rich tail 2)
- PDIA3 (protein disulfide isomerase family A member 3)
- CYRIB (CYFIP related Rac1 interactor B)
- PSMD14 (proteasome 26S subunit, non-ATPase 14)
- RNF145 (ring finger protein 145)
- STC1 (stanniocalcin 1)
- RAB1A (RAB1A, member RAS oncogene family)
- RERE (arginine-glutamic acid dipeptide repeats)
- KDM3A (lysine demethylase 3A)
- BHLHE40 (basic helix-loop-helix family member e40)
- ITGB5 (integrin subunit beta 5)
- COPA (coat protein complex I subunit alpha)
- KPNB1 (karyopherin subunit beta 1)
- RAD21 (RAD21 cohesin complex component)
- SLC4A7 (solute carrier family 4 member 7)
- BZW2 (basic leucine zipper and W2 domains 2)
- SERPINE2 (serpin family E member 2)
- UBE2D3 (ubiquitin conjugating enzyme E2 D3)
- ADAM9 (ADAM metallopeptidase domain 9)
- LOC112694756 (uncharaterized LOC112694756)
- RPLP0 (ribosomal protein lateral stalk subunit P0)
- SETD5 (SET domain containing 5)
- CHN1 (chimerin 1)
- TLK1 (tousled like kinase 1)
- CCNL1 (cyclin L1)
- NEDD4L (NEDD4 like E3 ubiquitin protein ligase)
- AK1 (adenylate kinase 1)
- MAP1LC3B (microtubule associated protein 1 light chain 3 beta)
- GNAS (GNAS complex locus)
- PPFIBP1 (PPFIB scaffold protein 1)
- PUM2 (pumilio RNA binding family member 2)
- PRRC1 (proline rich coiled-coil 1)
- MAP3K5 (mitogen-activated protein kinase kinase kinase 5)

Set: Capmatinib_NCI-H2030
Capmatinib perturbation in NCI-H2030 cell line (Tahoe Therapeutics)
